butirosin-2518
Homo sapiens, Harmonizome dataset CMAP Signatures of Differentially Expressed Genes for Small Molecules

Set type: small molecule perturbation
Association: gene-small molecule associations by differential expression of gene following small molecule perturbation
Measurement: gene expression by microarray

Increased expression (98):
SPDEF, APBB2, PPP1R2C, APAF1, LHX1, KLF12, MEG3, RPL23AP32, CTAG2, KIF5A, ARHGAP35, IGHA1, KIAA0509, SMURF1, DNAJC28, PLK4, GYPB, RPS4Y1, FRS3, CNMD, SPTAN1, NEBL, CGA, SIGLEC7, SPINK5,
CHRNB2, CADM3, CCL16, ZNF771, PHF20L1, MTHFR, EML2, THPO, LILRA6, BANK1, ZNF76, TAT, CD47, SCG2, STAP1, LTBP2, TBX5, GPR21, LINC00216, DGKA, MB, TLK1, SNAPC2, ZXDB, HLA-DMA,
ICOSLG, CALD1, FBN1, USP6NL, IGHM, TGFB2, FERMT1, IDI2-AS1, SLC16A2, PTCRA, POM121L9P, MICAL2, ATP9A, CRYGD, EPHA3, COL7A1, GNPTAB, TUBB1, ADRB1, CD160, DYRK1B, RGS5, SAA4, RECQL5, ICA1,
SLC10A1, TRIM25, ANKH, GAD2, ISG20L2, SLC17A4, TMOD1, C8A, HERC6, SDHB, PAFAH2, PCDH11Y, ATN1, GPR15, IFITM1, POFUT1, PPM1E, BLTP1, GPR107, PRKCA, SPAM1, GJD2, TEF

Decreased expression (100):
- ACADS (acyl-CoA dehydrogenase short chain)
- ADGRA3 (adhesion G protein-coupled receptor A3)
- ALG12 (ALG12 alpha-1,6-mannosyltransferase)
- ALKBH4 (alkB homolog 4, lysine demethylase)
- ALS2CL (ALS2 C-terminal like)
- AMDHD2 (amidohydrolase domain containing 2)
- ARAP3 (ArfGAP with RhoGAP domain, ankyrin repeat and PH domain 3)
- ARG1 (arginase 1)
- ARHGAP12 (Rho GTPase activating protein 12)
- ARHGEF3 (Rho guanine nucleotide exchange factor 3)
- ARSB (arylsulfatase B)
- B4GALT2 (beta-1,4-galactosyltransferase 2)
- BBS7 (Bardet-Biedl syndrome 7)
- C5 (complement C5)
- CCDC106 (coiled-coil domain containing 106)
- CD151 (CD151 molecule (Raph blood group))
- CD70 (CD70 molecule)
- CD9 (CD9 molecule)
- CDADC1 (cytidine and dCMP deaminase domain containing 1)
- CDH10 (cadherin 10)
- CDIP1 (cell death inducing p53 target 1)
- CEP97 (centrosomal protein 97)
- CHMP7 (charged multivesicular body protein 7)
- CHRNA5 (cholinergic receptor nicotinic alpha 5 subunit)
- CIAO3 (cytosolic iron-sulfur assembly component 3)
- CTNNBIP1 (catenin beta interacting protein 1)
- CTRL (chymotrypsin like)
- CTSO (cathepsin O)
- DNAL4 (dynein axonemal light chain 4)
- DNMT3B (DNA methyltransferase 3 beta)
- DOK3 (docking protein 3)
- EEF2KMT (eukaryotic elongation factor 2 lysine methyltransferase)
- FAM86C1P (family with sequence similarity 86 member C1, pseudogene)
- FLRT2 (fibronectin leucine rich transmembrane protein 2)
- FOXRED2 (FAD dependent oxidoreductase domain containing 2)
- GAA (alpha glucosidase)
- GMPPB (GDP-mannose pyrophosphorylase B)
- GSTCD (glutathione S-transferase C-terminal domain containing)
- GTF2H4 (general transcription factor IIH subunit 4)
- HAMP (hepcidin antimicrobial peptide)
- IFIT1 (interferon induced protein with tetratricopeptide repeats 1)
- KCNK5 (potassium two pore domain channel subfamily K member 5)
- KDM4C (lysine demethylase 4C)
- KLHL36 (kelch like family member 36)
- KRT81 (keratin 81)
- LIME1 (Lck interacting transmembrane adaptor 1)
- MCOLN1 (mucolipin TRP cation channel 1)
- MED15 (mediator complex subunit 15)
- MEGF8 (multiple EGF like domains 8)
- METTL2B (methyltransferase 2B, tRNA N3-cytidine)
- MITF (melanocyte inducing transcription factor)
- MYL5 (myosin light chain 5)
- NNAT (neuronatin)
- NR1H2 (nuclear receptor subfamily 1 group H member 2)
- NT5C (5', 3'-nucleotidase, cytosolic)
- OLAH (oleoyl-ACP hydrolase)
- PAQR6 (progestin and adipoQ receptor family member 6)
- PLA2G12A (phospholipase A2 group XIIA)
- PLA2G15 (phospholipase A2 group XV)
- POLM (DNA polymerase mu)
- POTEKP (POTE ankyrin domain family member K, pseudogene)
- PPP4R3B (protein phosphatase 4 regulatory subunit 3B)
- PRR14L (proline rich 14 like)
- PSKH1 (protein serine kinase H1)
- RAB13 (RAB13, member RAS oncogene family)
- RAPSN (receptor associated protein of the synapse)
- REEP4 (receptor accessory protein 4)
- RHOBTB2 (Rho related BTB domain containing 2)
- RIGI (RNA sensor RIG-I)
- RINT1 (RAD50 interactor 1)
- SFXN1 (sideroflexin 1)
- SGMS1 (sphingomyelin synthase 1)
- SH3GLB2 (SH3 domain containing GRB2 like, endophilin B2)
- SLC12A9 (solute carrier family 12 member 9)
- SMPDL3A (sphingomyelin phosphodiesterase acid like 3A)
- SNX15 (sorting nexin 15)
- SNX16 (sorting nexin 16)
- SPATA2L (spermatogenesis associated 2 like)
- SPON2 (spondin 2)
- SRD5A3 (steroid 5 alpha-reductase 3)
- STAG3L4 (STAG3 cohesin complex component like 4 (pseudogene))
- STEEP1 (STING1 ER exit protein 1)
- TBC1D17 (TBC1 domain family member 17)
- TBL3 (transducin beta like 3)
- THEM6 (thioesterase superfamily member 6)
- TMBIM1 (transmembrane BAX inhibitor motif containing 1)
- TMEM183A (transmembrane protein 183A)
- TNFRSF14 (TNF receptor superfamily member 14)
- TNS2 (tensin 2)
- TRAIP (TRAF interacting protein)
- TTLL1 (TTL family tubulin polyglutamylase complex subunit L1)
- TWSG1 (twisted gastrulation BMP signaling modulator 1)
- UBE2O (ubiquitin conjugating enzyme E2 O)
- USP19 (ubiquitin specific peptidase 19)
- ZKSCAN3 (zinc finger with KRAB and SCAN domains 3)
- ZNF254 (zinc finger protein 254)
- ZNF408 (zinc finger protein 408)
- ZNF675 (zinc finger protein 675)
- ZNF701 (zinc finger protein 701)
- ZNF83 (zinc finger protein 83)
